Gene set: CRCGN016_MCF10A.WT.HP_24H:N11
Species: Homo sapiens
Database: Harmonizome dataset Carcinogenome Chemical Perturbation Carcinogenicity Signatures
Description: urethane 35.1 um perturbation at 24 h in MCF10A.WT.HP (Carcinogenome)
Set type: small molecule perturbation
Association: gene-small molecule perturbation associations by differential expression of gene following small molecule perturbation
Measurement: gene expression by L1000 assay

Increased expression (6):
NOL3, ADO, EPHB2, MAP2K5, SLC27A3, MIS12

Decreased expression (11):
- CHIC2 (cysteine rich hydrophobic domain 2)
- YME1L1 (YME1 like 1 ATPase)
- CANT1 (calcium activated nucleotidase 1)
- DERA (deoxyribose-phosphate aldolase)
- ABI1 (abl interactor 1)
- CD44 (CD44 molecule (IN blood group))
- EXOSC4 (exosome component 4)
- SLC7A5 (solute carrier family 7 member 5)
- SERINC1 (serine incorporator 1)
- HTRA1 (HtrA serine peptidase 1)
- TIMM17B (translocase of inner mitochondrial membrane 17B)
